Organism: Homo sapiens
Source: Enrichr library Sciplex Drug Perturbation Signatures 2025
Set type: genes differentially expressed after treatment with a drug or compound
Resource: https://jaspar.elixir.no/

Up-regulated or higher (499):
PRKAR1B, S100A10, NAA25, EIF4G1, PFKFB3, ASXL2, MYO1B, CABIN1, KLHDC10, PPARGC1B, MPG, WNK1, CLCN7, SLC3A2, CLTC, TRIB3, WWTR1, SND1, CANX, RPL8, AFF4, PRMT1, DCAF1, RPS4X, CYCS,
KHSRP, COX8A, RPL4, CREBBP, HLA-E, PA2G4, NAT10, NONO, SFPQ, HUWE1, BCAT2, PRAG1, RPLP0, LRMDA, RPL37A, RPL27A, POLR1A, SLC7A5, HEXA, VEGFB, RPL18, MYO19, VEZT, CERS6, RBM20,
EIF4A1, PTPRA, PEPD, RPL28, FAM168A, BOP1, NPEPPS, EIF2S3, GRIN2B, HS2ST1, CS, CCDC47, IGF2R, URB1, LAMP2, NRG1, GULP1, UBL4A, GDF15, ACBD3, HSPD1, SLC25A3, ZNF638, CST1, ASAH1,
GPATCH4, RNF213, PRKDC, VPS13C, TOMM20, SET, RNF43, RPL21, SELENOI, LITAF, HEATR1, INTS6, VDAC1, NOP53, RPL14, ZMYND11, ATP6V0A1, ASAP1, HMGCS1, GAPDH, DHX9, ARHGDIA, ANAPC5, PRXL2A, TJP1,
GART, HNRNPU, ITGA2, PPT1, NAP1L1, WDR82, PTMA, RPS9, XPO6, AFG3L2, CD81, RRP7A, IGF2BP1, SREBF2, MRPL13, MFHAS1, RPL10A, FASN, RSL1D1, RPL13A, SUMF1, M6PR, CPT1A, ZBTB35, CHURC1,
TUBA1B, GNB5, HNRNPC, NHS, AKR1B1, AHNAK2, BHLHE40, OGFOD1, CAP1, AGO3, RAB10, LARP1, ACOD1, KCNAB2, EIF3A, RAN, ITSN2, CNOT1, ASCC3, CSDE1, MRPS34, ATP5F1B, SLC25A12, BCAT1, MCM9,
DOCK1, PSMB7, RACK1, TARS1, NOLC1, SNRPB, KIDINS220, PUM2, PLEKHA8, NMT1, RPL5, CTSB, CCT6A, NPM1, SLC17A5, MAP7D3, ETF1, CYSTM1, TTL, TRAP1, H3-3B, LDHB, PSMF1, EEF2, IRAK1,
VPS53, RPL29, LYRM4, POTEF, VIM, EFTUD2, PKM, PDIA4, FRMD5, ARHGAP35, RPS15, WDR12, MTDH, SMC3, HSPA4, LAPTM4B, PRNP, SQSTM1, RPLP1, LRIF1, CDK4, EEF1B2, PRKX, FAF1, ARFGEF2,
RBFOX2, ESRRA, CAMKMT, TKT, VPS72, HSPA8, TRPM7, LOC112694756, KRT81, CHD7, HSP90AA1, RPL37, VCAN, SLC6A6, ISG20L2, SLC4A2, STX8, YARS1, MDH2, BMS1, RPS8, EPAS1, EDARADD, NFAT5, NTRK3,
PPP1CB, RPL35, HSPA5, RPS6, PAICS, EIF2AK1, SMG1, KDELR1, CEMIP, ALDH3A1, YTHDF3, CLDN2, KANK1, TUBGCP2, RSL24D1, DLGAP4, WWOX, HSP90AB1, SCAF11, RPSA, DUSP16, RPS2, FLNA, SARS2, SSR1,
FOXRED2, MUSK, MDN1, EIF1, SYNE2, DKC1, SACS, CALD1, SLC38A1, TSR1, RABEP1, MLEC, EREG, ANKRD11, RPS11, KPNB1, CCNY, G3BP1, NDUFAF2, PABPC1, OGDH, GOLGA4, SNX8, NETO2, DNAJC5,
RPL6, GTF2F1, PIK3C2A, EVA1C, CLTA, DDX56, TPM3, BDP1, TGFBRAP1, YAP1, LRPPRC, COL5A2, POLR3A, ARL4C, ARTN, RPL23, SERBP1, FTL, RPL30, NOL10, KRT7, PTPN12, RPL15, PRRC2C, RTN4,
PTMS, SEC61A1, RESF1, MAST2, DDX1, TMEM120B, CELF1, ANK2, EIF5AL1, EPRS1, CCNI, PCNX2, CDIN1, SDHC, ACTG1, RPL27, FTH1, BAZ1B, OSBPL8, CCT3, ARL8B, ABCC2, RDH11, CSNK2A2, YWHAB,
MRTO4, CCDC88A, EIF2B3, PDPR, RPS5, PCYOX1, RPS24, NUFIP2, XPR1, CKAP5, ZHX3, PFN1, CENPP, SLC7A11, ATF4, WDR43, HDLBP, MORC4, NKD1, HKDC1, DCBLD2, PPM1H, PPIG, ARHGEF28, RPS19,
HNRNPA2B1, VPS35, PLEKHB2, VTI1A, MYCBP2, AARS1, HNRNPUL1, RPLP2, HLCS, SLTM, NPC2, CARNMT1, RPL12, FADS2, FOXN3, STK24, DTNB, EIF6, MTHFD2, TOR1AIP2, CDK6, MKNK2, SLC1A5, RNF10, DIAPH1,
RBCK1, SSR3, RTF2, NOP56, TRIM24, ATXN1, RPS7, SOX12, ID3, PSAT1, ACTR3, ACACA, DENND5B, CHD4, ZNF281, MRPL37, PHB2, GNPDA1, ZSWIM6, KIF16B, PARK7, PSMA7, SLC35D4, SLC31A1, TPI1,
UTP20, SNX17, EIF4B, PCM1, RPL23A, GSPT1, MACF1, RAI14, GTF3C4, FKBP4, BTN3A3, NUCKS1, RPS27, DYNC1H1, OSBPL1A, XRN2, AP2B1, SLC38A7, EIF3I, ANP32A, SRRM2, LRBA, ARFGEF1, CXXC1, SLC35F6,
NFKB1, MGA, TSPAN14, NACA, DPYD, RPS16, SF3B2, JPT1, RPL11, SCD, IQCB1, CDK12, DNM3, LAMC1, ROBO1, USP47, TRIM28, HSPH1, SMC1A, SLC27A4, VOPP1, DDX18, RHOBTB3, RPL35A, E2F3,
NRCAM, CPLX2, CCDC14, TNPO3, ZNRF3, CCND1, SOD1, UBC, ENO1, CDC123, KAT6A, GTPBP4, CEMIP2, PHLDA3, MTCH2, LRRC58, EIF4G2, KRT19, NOP58, DDX52, EIF5B, CIB1, NT5C3A, TRIM16, GPHN,
TUBB, RPS23, SIGMAR1, PDZD8, AK1, PLIN4, SSRP1, MED29, PPP2CB, GPC1, RPS20, TOMM40, RUVBL2, URGCP, MTHFD1, VCP, STIP1, RPS3, CDC42BPB, GPS2, HNRNPR, RPL19, FGFR1, TPR

Down-regulated or lower (500):
RNF145, VMP1, USP34, SMAD3, TMCC1, AKAP13, ARHGAP29, KIAA1328, CP, PCED1B, RBMS1, ZNF367, GTF2IRD1, RBM39, ANKRD44, ROCK1, OSGIN2, PDIA3, METTL16, SSH2, SIK3, TNS3, RIC8B, KIFC3, NUMB,
CREBRF, TMTC2, RARB, CAVIN1, PCDH9, SMOX, GAB2, SFXN5, ZNF704, RFX3, PDLIM5, NCOA1, FGG, MEGF9, QRICH1, PDE4B, SEPTIN6, ARFGAP3, RALGAPA1, PRKCE, CENPI, BMP6, PUM1, FRYL, CSTPP1,
SMYD3, AP2A2, KLF5, TP53, BAIAP2L1, CNNM2, LRRC28, LDLRAD4, RAB6A, PSEN1, EXOC4, ABCC1, ACYP2, IGSF11, CHD8, GLIS3, LTBP1, DNAJC22, TOP2A, DSCAM, MUC5B, IRS2, LPP, SLC35F3, MCU,
BASP1, TMSB10, ACOT7, PIBF1, UBE4B, TM4SF4, RC3H2, PAFAH1B1, TM4SF20, POLR2L, RCOR1, EFNA5, MYO5A, CEP112, SH3RF1, TMEM245, PPARG, RGS17, ARID2, GCLC, PPP4R3B, PTPRM, PBX3, TNKS2, TOPBP1,
PARN, SLC49A4, CATSPERB, GATAD2B, MBD5, ARHGAP11B, EXT1, CRIM1, SLC23A1, PSD3, RSF1, TNS4, BIRC6, NEDD9, TALDO1, ATXN3, TBC1D12, PRKD1, CLASP2, MED13L, TTC7A, BRAF, ATP9A, LYPLA1, CMIP,
TRAPPC9, NBEAL1, CFLAR, DOCK5, PTGR1, HP1BP3, BICRAL, CDR2, EIF4G3, GPC6, ZFX, HSPG2, CNKSR3, GFPT1, SMIM44, ARL15, RICTOR, FA2H, CDK19, ACTN4, TBC1D5, LGALS12, GPRC5A, FANCI, MYO10,
KMT5B, ITGB1, TTBK2, CSGALNACT1, ETV6, PLAUR, CNTN1, HIBADH, PDS5A, NCOR1, DNAAF9, COL4A4, ABHD2, JMJD1C, HECTD4, AKR1B10, UGDH, TESC, SLC41A2, LARGE1, AKT3, FBXL20, TULP3, CEACAM6, GRIN2D,
PALS2, ITSN1, PER2, SLC22A3, LSM14A, ZMAT4, FOXK1, WRN, TNRC18, CTBP2, PIP5K1A, CCND3, ZMYND8, ATG14, PHF20, GBE1, MAP3K14, ECE1, MGST3, KANSL1, LRP10, CTDSPL, SBF2, CDC42SE2, DGKD,
UBA2, MTA3, STRBP, EXOC6, PERP, BSG, MEIS3, EGFR, GABRB3, TMEM164, PACS1, EPS8, PHGDH, PRKCA, TPM4, ATP2A2, BMERB1, FN1, CUX1, HECTD1, PDE4D, TECPR2, TMBIM6, XXYLT1, ELF3,
TTLL10, TAOK3, ELF2, HSD17B11, UACA, CYTH3, ARRB1, MPP3, GLG1, MYLK, PDE3A, SYAP1, ALDH2, APP, AKR1C2, ARHGAP21, ADAMTS10, PLEKHA5, SETD2, TBC1D8, CDC42EP4, PLCH1, ELMO1, PTK2, RHPN2,
ARHGAP26, GPATCH8, CHD6, ARF4, AOPEP, ETHE1, HECW1, UTRN, TAX1BP1, ARMH3, LPGAT1, KRT8, UBE2N, CA12, SLC39A9, MYO1E, PATJ, PTPRK, IGSF3, JUP, TFPI, LIMCH1, EZR, RPH3AL, GARRE1,
SLC25A43, EIPR1, ALDH1A1, MLXIP, UNC13A, MON2, NUSAP1, ZCCHC7, PDE10A, NT5C2, ERC2, ATG7, COBL, TPM1, ASPM, PDE8A, TRPC4AP, NPAS2, ANK3, GNAQ, RNF38, MTHFD1L, AFDN, AADAC, BCAS3,
ST8SIA4, PHF21A, KIF14, GNE, FARP2, MYADM, EML4, PDE1C, ATXN2, MTUS1, ARID1B, DST, ANXA4, MORF4L2, ELP4, RBM47, ABCC3, PPP6R3, TOP6BL, NCOA2, SERINC1, MRTFA, BCAS1, ANO6, NCKAP1,
CNTNAP3B, ATRN, AUTS2, FGB, TTC28, UBE2R2, ANXA1, RAP1B, NAMPT, RBMS2, PLCXD3, HIF1A, LRRFIP2, KDM2A, EPHX1, CACNA2D1, ZNF827, PCMTD1, TRIO, ARHGAP17, DHRS3, SRGAP1, CST3, ARHGAP42, THSD7A,
SLC45A4, AKR1C1, JARID2, ASPH, SLC39A11, COP1, NBR1, AMFR, PLCB1, VPS13A, TBC1D22A, LPCAT3, BRIP1, LGR4, SGMS1, MAML3, SETBP1, TNFRSF1A, IL15, SH3D19, WDR20, KPNA3, NINL, RAP1GAP2, ABR,
SNX29, MLLT3, SERPINE1, GALNT10, DAPK1, KCMF1, SHANK2, AGR2, PCGF5, DYNC2I1, TCF12, NIPBL, MACROD2, SCRN1, EPB41L4A, KPNA1, NSMCE4A, FGA, MEF2A, TM4SF1, TXNRD1, UNK, ZMYM4, SIL1, HIP1,
YWHAZ, FOSL1, ST6GAL2, FOXP1, EHBP1, GALNT15, FCGBP, RPGR, SPATS2, KYNU, CRADD, SEPTIN9, TFCP2, ZFAND3, CREB1, AKR1C3, GRAMD1B, HNF1A, PPP3CA, ZNF609, NRP2, SCLT1, ZBTB20, KRT18, ADGRG6,
KDM6A, KIAA0232, GMDS, PALLD, GCC2, PDE7B, NECTIN2, ARID4B, CARD8, CLINT1, CCDC91, STAG2, ERRFI1, RBPMS, IGF1R, MAPK14, SGCE, MMAB, AXL, CUEDC1, AFG2A, ZNF33A, ARHGAP18, PHC3, SOS1,
GPX2, DENND4A, ABL1, TACC2, MUC5AC, APPBP2, CYP24A1, FKBP5, SPPL2A, COL4A3, CLIP1, PTPRF, PAN3, AKAP10, NR1D2, R3HDM2, ZER1, IGFBP4, NUDCD1, SMIM14, EAPP, MAP3K5, FANCL, TRAPPC10, SIPA1L3,
ATE1, MIB1, NCOA3, SPIDR, TP63, GPRIN3, PARD3, LRP5, PTPRS, CD99L2, RORA, NTN4, FAM107B, RNF19A, ACER3, PIK3CB, PLEKHA6, MYO6, MISP, R3HDM1, MYOF, TMOD3, CAMK2D, ACSL3, FGD6

Gene list: A549 ENZASTAURIN 10UM 24H
